Palmatine (chloride)_H4
Homo sapiens, Harmonizome dataset Tahoe Therapeutics Tahoe 100M Perturbation Atlas

Palmatine (chloride) perturbation in H4 cell line (Tahoe Therapeutics)

Set type: drug perturbation
Association: gene-drug perturbation associations by differential expression of gene following drug perturbation
Measurement: gene expression by RNA-seq

Increased expression (100):
- PLOD2 (procollagen-lysine,2-oxoglutarate 5-dioxygenase 2)
- HNRNPA2B1 (heterogeneous nuclear ribonucleoprotein A2/B1)
- NLGN1 (neuroligin 1)
- ASPH (aspartate beta-hydroxylase)
- CD44 (CD44 molecule (IN blood group))
- NALF1 (NALCN channel auxiliary factor 1)
- PTPRD (protein tyrosine phosphatase receptor type D)
- LDHA (lactate dehydrogenase A)
- SDK1 (sidekick cell adhesion molecule 1)
- ITGA2 (integrin subunit alpha 2)
- TOP2A (DNA topoisomerase II alpha)
- MYLK (myosin light chain kinase)
- VCL (vinculin)
- UBC (ubiquitin C)
- MGAT5 (alpha-1,6-mannosylglycoprotein 6-beta-N-acetylglucosaminyltransferase)
- ZC3HAV1 (zinc finger CCCH-type containing, antiviral 1)
- PCBP2 (poly(rC) binding protein 2)
- APLP2 (amyloid beta precursor like protein 2)
- CENPF (centromere protein F)
- ITGB1 (integrin subunit beta 1)
- ZSWIM6 (zinc finger SWIM-type containing 6)
- PRKDC (protein kinase, DNA-activated, catalytic subunit)
- ENO1 (enolase 1)
- NFE2L1 (NFE2 like bZIP transcription factor 1)
- WLS (Wnt ligand secretion mediator)
- FLRT2 (fibronectin leucine rich transmembrane protein 2)
- FLNA (filamin A)
- MYH9 (myosin heavy chain 9)
- TPM4 (tropomyosin 4)
- TEAD1 (TEA domain transcription factor 1)
- SMC4 (structural maintenance of chromosomes 4)
- TPM3 (tropomyosin 3)
- DOCK5 (dedicator of cytokinesis 5)
- SERBP1 (SERPINE1 mRNA binding protein 1)
- DCBLD2 (discoidin, CUB and LCCL domain containing 2)
- RIGI (RNA sensor RIG-I)
- ANXA2 (annexin A2)
- IMMP2L (inner mitochondrial membrane peptidase subunit 2)
- HSP90AB1 (heat shock protein 90 alpha family class B member 1)
- FBXL7 (F-box and leucine rich repeat protein 7)
- CD55 (CD55 molecule (Cromer blood group))
- MCL1 (MCL1 apoptosis regulator, BCL2 family member)
- CLIC4 (CLIC family member 4)
- GBE1 (1,4-alpha-glucan branching enzyme 1)
- PMEPA1 (prostate transmembrane protein, androgen induced 1)
- CEP128 (centrosomal protein 128)
- GAPDH (glyceraldehyde-3-phosphate dehydrogenase)
- NCAPG2 (non-SMC condensin II complex subunit G2)
- SETBP1 (SET binding protein 1)
- MYO10 (myosin X)
- SFPQ (splicing factor proline and glutamine rich)
- SEMA3A (semaphorin 3A)
- HOMER1 (homer scaffold protein 1)
- TMOD3 (tropomodulin 3)
- APP (amyloid beta precursor protein)
- DNAJC5 (DnaJ heat shock protein family (Hsp40) member C5)
- SLC4A7 (solute carrier family 4 member 7)
- GANAB (glucosidase II alpha subunit)
- PDLIM5 (PDZ and LIM domain 5)
- CALN1 (calneuron 1)
- FHL2 (four and a half LIM domains 2)
- SATB2 (SATB homeobox 2)
- PTK2 (protein tyrosine kinase 2)
- MSN (moesin)
- MBNL1 (muscleblind like splicing regulator 1)
- NAV2 (neuron navigator 2)
- PCDH7 (protocadherin 7)
- GLIS3 (GLIS family zinc finger 3)
- WWOX (WW domain containing oxidoreductase)
- OGDH (oxoglutarate dehydrogenase)
- BIRC3 (baculoviral IAP repeat containing 3)
- GFPT2 (glutamine--fructose-6-phosphate transaminase 2)
- KPNA4 (karyopherin subunit alpha 4)
- FRYL (FRY like transcription coactivator)
- SPIDR (scaffold protein involved in DNA repair)
- HNRNPH3 (heterogeneous nuclear ribonucleoprotein H3)
- RERE (arginine-glutamic acid dipeptide repeats)
- FGF13 (fibroblast growth factor 13)
- ANKRD36 (ankyrin repeat domain 36)
- EEF1G (eukaryotic translation elongation factor 1 gamma)
- PDE4D (phosphodiesterase 4D)
- CANX (calnexin)
- ACTN4 (actinin alpha 4)
- YEATS2 (YEATS domain containing 2)
- RCN1 (reticulocalbin 1)
- FLNB (filamin B)
- DEK (DEK proto-oncogene)
- CALU (calumenin)
- ITGB3BP (integrin subunit beta 3 binding protein)
- PMAIP1 (phorbol-12-myristate-13-acetate-induced protein 1)
- SQSTM1 (sequestosome 1)
- HERC5 (HECT and RLD domain containing E3 ubiquitin protein ligase 5)
- IGFBP3 (insulin like growth factor binding protein 3)
- ASPM (assembly factor for spindle microtubules)
- COL6A3 (collagen type VI alpha 3 chain)
- KTN1 (kinectin 1)
- RACGAP1 (Rac GTPase activating protein 1)
- PPP1R15A (protein phosphatase 1 regulatory subunit 15A)
- HSP90AA1 (heat shock protein 90 alpha family class A member 1)
- LRBA (LPS responsive beige-like anchor protein)

Decreased expression (100):
HSPA5, NDRG1, TMSB10, HSP90B1, MT2A, CXCL8, GARS1, PTMA, LOX, FTL, GOLGA4, RPL35A, RPS6, INHBA, GNAS, TNS3, SBF2, ANTXR2, PRRC2C, RRBP1, P4HB, IGFBP5, AHNAK, MDM2, CALD1,
EIF1, TTC3, KCNMA1, IGF2, SEC24D, HDLBP, LMAN1, AKAP12, ERRFI1, COG5, GOLGB1, GNB1, TMSB4X, TPT1, BACE2, GPR173, OSMR, SEMA5A, DGKD, CLINT1, ZCCHC7, SERPINH1, CADM1, RPS19, MT1X,
ATF4, ASTN2, RPTOR, RPLP2, RPS13, RPS6KC1, P4HA1, ZBTB20, AP3B1, HLA-B, PDIA3, STC1, RPS16, EGFR, RPS24, RPL28, NAMPT, HMGA1, COPB1, SUPT3H, FN1, MAP1B, SERF2, RPL12, TGFBI,
SRP54, PJA2, RSF1, KDELR2, MKI67, ZNF432, CNOT2, SEPTIN2, MMP12, CAVIN1, TM9SF3, HM13, WDR45B, CYP1B1, PABPC1, SEC61G, PIK3C2A, RFX8, RPL26, SEC24A, MAP4, BIRC2, RPLP1, RNF216, CDK6
